# hydrochlorothiazide-4970

Organism: Homo sapiens
Source: Harmonizome dataset CMAP Signatures of Differentially Expressed Genes for Small Molecules
Set type: small molecule perturbation
Association: gene-small molecule associations by differential expression of gene following small molecule perturbation
Measurement: gene expression by microarray

Increased expression (98):
- EPOR (erythropoietin receptor)
- AJAP1 (adherens junctions associated protein 1)
- TBCD (tubulin folding cofactor D)
- EDNRB (endothelin receptor type B)
- KCNMB1 (potassium calcium-activated channel subfamily M regulatory beta subunit 1)
- GAB1 (GRB2 associated binding protein 1)
- UBE2J1 (ubiquitin conjugating enzyme E2 J1)
- HFE (homeostatic iron regulator)
- GLRX (glutaredoxin)
- TIMP3 (TIMP metallopeptidase inhibitor 3)
- LARP6 (La ribonucleoprotein 6, translational regulator)
- BLTP1 (bridge-like lipid transfer protein family member 1)
- PBXIP1 (PBX homeobox interacting protein 1)
- CFAP69 (cilia and flagella associated protein 69)
- ENPP4 (ectonucleotide pyrophosphatase/phosphodiesterase 4)
- KCNN1 (potassium calcium-activated channel subfamily N member 1)
- PRB1 (proline rich protein BstNI subfamily 1)
- PKNOX2 (PBX/knotted 1 homeobox 2)
- ZNF230 (zinc finger protein 230)
- SLC67A1-AS (SLC67A1 antisense RNA)
- CDC42BPA (CDC42 binding protein kinase alpha)
- RNF122 (ring finger protein 122)
- RAD23B (RAD23 nucleotide excision repair protein B)
- FUT7 (fucosyltransferase 7)
- FABP3 (fatty acid binding protein 3)
- FASTKD4 (FASTK mitochondrial RNA regulator 4)
- ERCC6 (ERCC excision repair 6, chromatin remodeling factor)
- EIF5A2 (eukaryotic translation initiation factor 5A2)
- KLHL25 (kelch like family member 25)
- CARF (calcium responsive transcription factor)
- GAD2 (glutamate decarboxylase 2)
- RPS6KA2 (ribosomal protein S6 kinase A2)
- NSD3 (nuclear receptor binding SET domain protein 3)
- FKBP10 (FKBP prolyl isomerase 10)
- SEMA3F (semaphorin 3F)
- CASKIN2 (CASK interacting protein 2)
- GPR153 (G protein-coupled receptor 153)
- SCAPER (S-phase cyclin A associated protein in the ER)
- ING4 (inhibitor of growth family member 4)
- NMT2 (N-myristoyltransferase 2)
- PTAFR (platelet activating factor receptor)
- OGFR (opioid growth factor receptor)
- SPARCL1 (SPARC like 1)
- RARA (retinoic acid receptor alpha)
- RIMS3 (regulating synaptic membrane exocytosis 3)
- EIF4EBP2 (eukaryotic translation initiation factor 4E binding protein 2)
- GJB3 (gap junction protein beta 3)
- CTSF (cathepsin F)
- DPY19L1P1 (DPY19L1 pseudogene 1)
- HIPK3 (homeodomain interacting protein kinase 3)
- WWP2 (WW domain containing E3 ubiquitin protein ligase 2)
- SEMA4G (semaphorin 4G)
- LRP6 (LDL receptor related protein 6)
- JHY (junctional cadherin complex regulator)
- PLCG1 (phospholipase C gamma 1)
- GYPB (glycophorin B (MNS blood group))
- HOMER3 (homer scaffold protein 3)
- PKNOX1 (PBX/knotted 1 homeobox 1)
- NNAT (neuronatin)
- NR4A1 (nuclear receptor subfamily 4 group A member 1)
- POU2F2 (POU class 2 homeobox 2)
- ZFP36L2 (ZFP36 like 2 zinc finger CCCH-type)
- BIN1 (bridging integrator 1)
- EPHB3 (EPH receptor B3)
- RPL35A (ribosomal protein L35a)
- KCNN4 (potassium calcium-activated channel subfamily N member 4)
- CABIN1 (calcineurin binding protein 1)
- RBM5 (RNA binding motif protein 5)
- SPTBN5 (spectrin beta, non-erythrocytic 5)
- COL8A2 (collagen type VIII alpha 2 chain)
- PGR (progesterone receptor)
- ARHGEF10 (Rho guanine nucleotide exchange factor 10)
- MUC5AC (mucin 5AC, oligomeric mucus/gel-forming)
- NOP16 (NOP16 nucleolar protein)
- CSF1R (colony stimulating factor 1 receptor)
- CCNO (cyclin O)
- PLCB1 (phospholipase C beta 1)
- ZZEF1 (zinc finger ZZ-type and EF-hand domain containing 1)
- TLR5 (toll like receptor 5)
- FUT6 (fucosyltransferase 6)
- CXCR4 (C-X-C motif chemokine receptor 4)
- RARRES2 (retinoic acid receptor responder 2)
- GASK1B (golgi associated kinase 1B)
- PATZ1 (POZ/BTB and AT hook containing zinc finger 1)
- PIP5K1A (phosphatidylinositol-4-phosphate 5-kinase type 1 alpha)
- GPC1 (glypican 1)
- HMGN5 (high mobility group nucleosome binding domain 5)
- RALGPS2 (Ral GEF with PH domain and SH3 binding motif 2)
- TTC9 (tetratricopeptide repeat domain 9)
- MAP2K7 (mitogen-activated protein kinase kinase 7)
- ARTN (artemin)
- ARNT (aryl hydrocarbon receptor nuclear translocator)
- GLYR1 (glyoxylate reductase 1 homolog)
- DMPK (DM1 protein kinase)
- CACNB2 (calcium voltage-gated channel auxiliary subunit beta 2)
- GPR27 (G protein-coupled receptor 27)
- AGO4 (argonaute RISC component 4)
- TRIM36 (tripartite motif containing 36)

Decreased expression (99):
IFI27, ABLIM3, ZNF778, CIC, GNAT2, LRP5L, RAMP1, SLC35C1, WFDC2, FBRS, C1orf115, CA11, PRICKLE3, CXADR, PGP, SLC8B1, FBXO22, SKI, RAB11FIP5, TH, TPCN1, NKAIN1, RAB3D, FGD1, FBXO4,
MVP, ABHD14A, CLCN2, ALPK1, PGBD5, KLHL12, CYP17A1, GADD45G, FBXL15, TICAM1, KYAT1, WDR62, CACNA1D, AGMAT, RAB3A, HYI, KRABD4, NXPH4, ZNF816, TMEM121, ARMC6, UBE2NL, ALG12, IL4R, GNAZ,
GFPT2, PRELID3A, ZNF428, H2BC4, SCML2, TCTN1, PAIP2B, ETNK2, VPS50, CD34, UCN, SMPD2, PPP1R9A, WDR91, LOXL3, TAF5L, EFNA3, TMC5, LRP2, MMP15, KLRG1, ZNF639, STAG3, NDUFAF5, HNRNPA3P1,
PRRG4, HIVEP3, ZNF862, HTR1E, C5AR2, HOXC13, IDI2-AS1, ARHGEF11, MAP3K1, C19orf73, FOXN2, EXO5, BFSP1, LRRC20, DRD1, BIRC3, TMEM212, LYRM9, KLF3, DRC8, NEK11, RAB3IL1, SLC26A2, KRT8P12
